Pemigatinib_NCI-H661
Homo sapiens, Harmonizome dataset Tahoe Therapeutics Tahoe 100M Perturbation Atlas

Pemigatinib perturbation in NCI-H661 cell line (Tahoe Therapeutics)

Set type: drug perturbation
Association: gene-drug perturbation associations by differential expression of gene following drug perturbation
Measurement: gene expression by RNA-seq

Increased expression (100):
- CDH6 (cadherin 6)
- CTNNA2 (catenin alpha 2)
- HDAC9 (histone deacetylase 9)
- CDH10 (cadherin 10)
- FNDC3B (fibronectin type III domain containing 3B)
- COL11A1 (collagen type XI alpha 1 chain)
- ITGAV (integrin subunit alpha V)
- PLPP1 (phospholipid phosphatase 1)
- GREB1L (GREB1 like retinoic acid receptor coactivator)
- TTC3 (tetratricopeptide repeat domain 3)
- TENM3 (teneurin transmembrane protein 3)
- COL5A2 (collagen type V alpha 2 chain)
- ZFAND3 (zinc finger AN1-type containing 3)
- CDH19 (cadherin 19)
- RBMS3 (RNA binding motif single stranded interacting protein 3)
- PEG10 (paternally expressed 10)
- PLCB4 (phospholipase C beta 4)
- WNT5B (Wnt family member 5B)
- ASH1L (ASH1 like histone lysine methyltransferase)
- PCLO (piccolo presynaptic cytomatrix protein)
- ARHGAP24 (Rho GTPase activating protein 24)
- TRIM2 (tripartite motif containing 2)
- CDH4 (cadherin 4)
- TRPM7 (transient receptor potential cation channel subfamily M member 7)
- DST (dystonin)
- NEBL (nebulette)
- ATP2B1 (ATPase plasma membrane Ca2+ transporting 1)
- GPC4 (glypican 4)
- PGAP1 (post-GPI attachment to proteins inositol deacylase 1)
- WNK1 (WNK lysine deficient protein kinase 1)
- SCD (stearoyl-CoA desaturase)
- SAMD4A (sterile alpha motif domain containing 4A)
- SEMA3C (semaphorin 3C)
- PABPC1 (poly(A) binding protein cytoplasmic 1)
- SLIT2 (slit guidance ligand 2)
- PHIP (PHIP subunit of CUL4-Ring ligase complex)
- MYO9A (myosin IXA)
- TIAM1 (TIAM Rac1 associated GEF 1)
- SOX6 (SRY-box transcription factor 6)
- PCDH7 (protocadherin 7)
- PRAG1 (PEAK1 related, kinase-activating pseudokinase 1)
- YWHAE (tyrosine 3-monooxygenase/tryptophan 5-monooxygenase activation protein epsilon)
- ARID2 (AT-rich interaction domain 2)
- NTM (neurotrimin)
- TXNRD1 (thioredoxin reductase 1)
- GLS2 (glutaminase 2)
- MED13L (mediator complex subunit 13L)
- CSNK1A1 (casein kinase 1 alpha 1)
- PRKDC (protein kinase, DNA-activated, catalytic subunit)
- COL3A1 (collagen type III alpha 1 chain)
- OLA1 (Obg like ATPase 1)
- ANXA5 (annexin A5)
- FAM168A (family with sequence similarity 168 member A)
- DOCK7 (dedicator of cytokinesis 7)
- EIF1 (eukaryotic translation initiation factor 1)
- MECOM (MDS1 and EVI1 complex locus)
- KIF5B (kinesin family member 5B)
- TARS1 (threonyl-tRNA synthetase 1)
- COPB1 (coat protein complex I subunit beta 1)
- RALGAPA1 (Ral GTPase activating protein catalytic subunit alpha 1)
- PDGFC (platelet derived growth factor C)
- MTHFD1L (methylenetetrahydrofolate dehydrogenase (NADP+ dependent) 1 like)
- DGKD (diacylglycerol kinase delta)
- SSBP2 (single stranded DNA binding protein 2)
- FOXP2 (forkhead box P2)
- LRRTM4 (leucine rich repeat transmembrane neuronal 4)
- GOLT1A (golgi transport 1A)
- ADAM17 (ADAM metallopeptidase domain 17)
- CDK13 (cyclin dependent kinase 13)
- TEAD1 (TEA domain transcription factor 1)
- TNPO1 (transportin 1)
- TBC1D5 (TBC1 domain family member 5)
- ENO1 (enolase 1)
- RHOA (ras homolog family member A)
- RERE (arginine-glutamic acid dipeptide repeats)
- RBM20 (RNA binding motif protein 20)
- TMTC1 (transmembrane O-mannosyltransferase targeting cadherins 1)
- SBF2 (SET binding factor 2)
- H1-0 (H1.0 linker histone)
- BIRC6 (baculoviral IAP repeat containing 6)
- SEMA6A (semaphorin 6A)
- ARL8B (ARF like GTPase 8B)
- ZC3H15 (zinc finger CCCH-type containing 15)
- LIN28B (lin-28 RNA binding posttranscriptional regulator B)
- RTN4 (reticulon 4)
- GARS1 (glycyl-tRNA synthetase 1)
- ACBD3 (acyl-CoA binding domain containing 3)
- SRP54 (signal recognition particle 54)
- JMJD1C (jumonji domain containing 1C)
- FXR1 (FMR1 autosomal homolog 1)
- MAML2 (mastermind like transcriptional coactivator 2)
- PREPL (prolyl endopeptidase like)
- GPHRA (golgi pH regulator A)
- ZC3H12B (zinc finger CCCH-type containing 12B)
- KMT2A (lysine methyltransferase 2A)
- ARID4B (AT-rich interaction domain 4B)
- ELAVL3 (ELAV like RNA binding protein 3)
- YEATS2 (YEATS domain containing 2)
- CHD9 (chromodomain helicase DNA binding protein 9)
- SNX6 (sorting nexin 6)

Decreased expression (100):
ERBB4, CADM2, LRRC4C, PTMA, ADGRV1, TMSB10, ROBO1, HSP90B1, SPAG9, NRG1, WSB1, TRIO, NPAS3, ANKRD33B, RPL37, PCDH9, NCAM2, BAZ1A, DMD, TPT1, OSBPL10, HCN1, PARD3B, BNIP3, HSPA5,
ITGB1, ERC1, GALNTL6, RPS13, ANKRD17, GNAS, UBE2H, HDAC8, RPL19, CAVIN1, ZC3HAV1, ATXN2, SLC30A8, SOX5, SIK2, CTNNA3, AKAP12, HSPD1, NCOR2, PPM1B, POLR2A, RBM33, ACTG1, PLEKHG1, OGA,
KCTD16, ENAH, RPL15, ELOF1, ISG15, URI1, HSP90AA1, HNRNPA2B1, PAXBP1, TOP1, FST, NR6A1, HMGB1, RPS3, PHLPP1, PNISR, SRSF11, CTBP2, HNRNPD, GNB1, PUM1, CAP1, CALR, THOC2, RPS27A,
LRMDA, RIGI, ASAP1, RPS25, TPD52, RPL38, GOLGB1, EXOC6B, EVI5, CENPE, ADGRG6, ROCK2, ABL2, MCTP1, RPL11, FOXJ3, DENND4C, UBN2, CNOT4, RFPL4B, UBXN4, GCC2, IWS1, SEC22A, CABIN1
